# GLYAT

Organism: Homo sapiens
Source: Enrichr library LINCS L1000 CRISPR KO Consensus Sigs
Set type: genes differentially expressed after knockdown, knockout, mutation or overexpression of the named gene
Resource: https://maayanlab.cloud/sigcom-lincs/#/Download

Up-regulated or higher (246):
ABAT, ACAA2, ACOT7, ACSM3, ACTA2, ADAMTS1, ADK, AGAP1, AKAP9, ALDH2, ARHGEF40, ARMCX2, ASNS, ATF3, ATP5PB, ATP9A, BBOF1, BEX4, BGN, BPGM, CAMK2N1, CAPG, CASD1, CCDC68, CCN1,
CD22, CD34, CD3D, CDH11, CEBPA, CEP57, CEP70, CFAP298, CHGB, CHI3L1, CHI3L2, CIAPIN1, CIB2, CKB, CKLF, CLCA1, CLDN3, CLEC11A, CMC2, COG2, COL1A2, COL6A1, COL6A2, COL6A3, CPE,
CRY1, CRYL1, CTNND1, CTSZ, CX3CL1, CXCL1, CXCL8, CYFIP2, DCP2, DDAH2, DEFB1, DEGS1, DENND1B, DICER1, DLK1, DLX2, DLX5, DNAJC12, DOCK1, DSP, DYNC1I1, DYNLT3, ECI2, EEF1E1, EFHC1,
EFHD1, EMP1, ESD, ESM1, EVI5, FAM162A, FAM168B, FCGBP, FEZ2, FGFR3, FHOD1, FN1, GALC, GALNT3, GFAP, GLO1, GNAS, GNG11, GRB7, GSTM3, GULP1, HAS2, HAT1, HLA-DMB, HLTF,
HS2ST1, HSD11B2, ID3, IFT20, IGFBP5, IL1R1, INHBA, INHBB, IQCE, ISYNA1, ITGAE, ITGAV, ITM2C, JAG1, KCTD12, KLK1, KRT19, LAMP5, LCN2, LEFTY1, LGALS1, LGALS2, LGALS3, LPXN, LTB,
LZTS3, MAGEA10, MAGEA3, MAL, MAOA, MAP1S, MAP9, MAPKAPK5, MICAL2, MLF1, MMD, MMP9, MREG, MTMR2, MUC2, MUC5B, MXRA7, MYCN, MYL12B, MYO1D, NBPF10, NCALD, NDRG1, NDUFV2, NEK3,
NME5, NUDT11, NUSAP1, ODC1, OGDHL, P2RX5, PAPSS2, PCDH9, PCP4, PCYOX1L, PDCD10, PDE1A, PDE8A, PDE9A, PDGFRA, PEG10, PEG3, PGAP3, PI3, PLAT, PLCB1, PLEKHB2, PLXNB2, POLD4, POSTN,
PPP1CB, PPP1R13B, PPP1R16B, PRKD3, PSMF1, PTP4A1, PTPRD, PTX3, QPCT, RAB33A, RANBP9, REEP5, REG1A, REG3A, RFNG, RGS10, RGS16, RGS2, RHOBTB1, RNF5, RUFY2, S100A11, SATB2, SCG5, SDC2,
SEC23A, SELENBP1, SERPINI1, SGCE, SH3TC1, SIRT3, SLC25A13, SLC4A4, SMAD7, SMARCA1, SMURF1, SMYD3, SNAP25, SPRY4, SRGN, SST, TAGLN3, TBC1D31, TFRC, TGFB2, TGFBI, TMEM106C, TMEM131, TMEM168, TMEM184B,
TMEM267, TNFAIP1, TNFAIP3, TOX, TRAF4, TRIB3, TRPS1, TTC3, TTLL1, UCHL3, USP36, VCAM1, VEGFA, VTCN1, WT1, XPNPEP1, ZC2HC1A, ZNF331, ZNF395, ZNF415, ZSCAN18

Down-regulated or lower (246):
ABHD17B, ABHD6, ACSL1, ACTA1, ACTB, ACTC1, ACTN2, ADGRG2, ADH1B, ADIPOQ, AK4, AKAP8L, AKR1C1, AKR1C2, AKR1C3, ALOX15B, AMMECR1, AMPD1, ANOS1, AOC3, APOD, ARG1, ARPP19, ATP2A1, AZGP1,
C1R, C1S, CA3, CALCA, CASP10, CASQ1, CASQ2, CAV1, CAV2, CCL5, CCL8, CFD, CFH, CHP1, CHRDL1, CHST15, CHSY1, CILP, CKM, CLC, COCH, COPS7A, COQ8A, CRK, CSRP3,
CTSG, CTSH, CXCL10, CXCL12, CXCL9, CYB5A, CYP2C18, CYP4B1, DAPK1, DCN, DDIT4, DES, DGLUCY, DIPK1A, DNAJA3, DPYSL3, DRAM1, DUSP6, EDNRB, EEF1A2, EIF2S3, EIF5A, ELANE, ENO3, EREG,
ETS2, FABP4, FADS1, FHL1, FIS1, FSCN1, FXYD1, GABRP, GANAB, GAS1, GBP1, GPRC5B, GPX3, GSTP1, GYPC, HEATR1, HERC5, HERC6, HMGCS2, HNRNPH1, HOPX, HPGD, HSD17B2, HSPB8, IDO1,
IFI16, IFI44L, IFIT1, IFIT3, IGF1, IL18, IL33, IMP3, IRS2, ISG15, ISG20, ITGA6, ITGA7, JCHAIN, KANK1, KCNK1, KIF14, KLF5, KLHL41, LDB3, LGALS3BP, LPL, LUM, LY6E, LYST,
MAGT1, MB, MBL2, MCTP1, MED6, MEF2C, MIA, MIF, MKNK2, MME, MPZL2, MS4A4A, MX1, MX2, MYBPC1, MYBPC2, MYH1, MYH2, MYH6, MYH7, MYL1, MYL2, MYOM2, MYOT, MYOZ1,
MYOZ2, NANOG, NFE2L3, NLGN4X, NMI, NPY1R, NR2F2, NSDHL, OAS3, OGN, OPHN1, ORC1, OXTR, P4HB, PALMD, PCMTD2, PCSK5, PGC, PHC1, PLA2G2A, PLAAT3, PLAC8, PLIN1, PLN, PLPP2,
PLSCR1, PPARG, PPID, PPL, PPP1R1A, PRR7, PRTN3, PSAP, PSTPIP2, PTP4A3, PTPRZ1, PYCARD, PYGM, RAD23B, RBM47, RDX, RGL1, RRAGD, RSAD2, RYR1, SCGB1A1, SERF2, SERPINB3, SERPINB4, SERPINB5,
SERPINB9, SERPINE2, SERPINF1, SFRP1, SFRP4, SHMT1, SLC15A2, SLC16A1, SLC27A2, SLC35E3, SLN, SLPI, SMPX, SORBS1, SORD, SPTBN1, SRD5A1, SRSF1, STK26, STOM, TBC1D9, TDRD7, TENT5A, TFAP2C, TGFBR3,
TMOD3, TMPRSS11E, TNFAIP6, TNFSF10, TNNC1, TNNC2, TNNI1, TNNI2, TPM3, TRDN, TRIM14, TRIM16, TSPAN13, TSPAN8, TTN, UBE2G2, UBE2L6, USP7, YBX3, YWHAE, ZNF589
